WZ811
Homo sapiens, Enrichr library Proteomics Drug Atlas 2023

Set type: proteins whose abundance changes after treatment with a compound
Resource: https://www.nature.com/articles/s41587-022-01539-0

Up-regulated or higher (148):
CALB2 ATMIN KCTD17 VMA21 RAD51B COX5A CAPN5 USP27X MARCKS FAN1 PRSS12 ZDHHC2 CGNL1 SDHC ZNF276 PROS1 RAB26 ALDH1A1 IFT43 PLEKHA7 COMMD9 WWC3 ADSS1 ZC3HAV1 MYBL1
ALG12 AGAP1 ERI3 PTPRU WDFY2 JUN ALG6 FBXL3 MPV17L2 GPSM2 RHBDD1 RNF111 MERTK GRAMD2B CHRD ANTXR2 SELENOK USP12 COL13A1 ZNF564 SYTL2 SYTL3 CIB1 FBXW2 CPAP
POC1B EYA3 MAP3K1 HINFP CLASP2 SURF1 CCDC170 ABCB1 ASAP3 MARCKSL1 RGPD8 KLHL5 PLEC GSTT2 DRC4 BET1L PPFIBP1 NEB FAM110A HS3ST1 XIRP2 CLK4 LAMA1 XIRP1 LIMCH1
ZNF124 MATR3 TTC38 NDFIP2 KIF27 TMEM260 AURKAIP1 GATC SLC25A39 DGCR2 SHANK2 SCAND1 AKR1C3 AKNA TMOD2 RETSAT HBA1 PTPRB PPP3CC SOAT1 P4HA1 TIMM8A LCORL NUS1 FOXO1
MFSD6 DMGDH TSPAN9 NDST1 NCOR1 FGFRL1 ZNF670 ZBTB14 SSNA1 SLC1A1 SNAP91 ARHGEF4 CCHCR1 COX10 MAP2 SLC12A5 STK25 ZIC5 NFYB CABLES1 GINS2 IFIH1 HDAC8 DBI OTC
DEF8 HSPG2 ARHGAP28 MED12L MOCS1 RILPL2 MYORG NLRC3 RPL26 TNFSF9 ANGPTL4 IER3IP1 PRKX SMARCA2 GREB1 PRKD1 CIAO2B CNNM1 KMT2E ATF1 ALG3 MRPL20 MBNL2

Down-regulated or lower (145):
ABHD17A ABLIM3 ADCY9 AMPD1 ANP32A AREL1 ARL4C ARSG ASB13 B2M B3GNT3 BAG3 BORA BRD10 BSDC1 CCDC158 CCDC9 CD2BP2 CDK2AP1 CEP57 CHCHD4 CMC2 CNBP COA6 DEGS1
DGKH DIPK1B DOCK3 EIF1AD EPDR1 ETV5 FADS1 FAM53B FBRSL1 FBXW4 FGFR2 FHIT FKBP1A FLNB FN3K FUBP1 FZD1 GEMIN8 GGT1 GKAP1 GMCL2 GNAZ GPRC5A HMBOX1 HMGB2
HNRNPU HSPBAP1 HTT IFNAR1 IGFBP6 INPP5J IRX4 KDELR1 KHSRP LSM1 MAN2C1 MARVELD3 MED22 METTL22 MKS1 MLH3 MRPL49 MSH5 MT2A MYH6 NAGS NAP1L1 NES NMU NOTCH3
OSTF1 PACRGL PEG10 PIP PNPO POFUT4 PPIE PPP1R11 PPP1R2 PPP1R2B PREX1 PTK6 PTMA PTMS RAB3IL1 RAMAC RCN2 RNASET2 RNF126 RNF146 RPL19 RUNX3 SAXO6 SEPTIN4 SET
SETMAR SF1 SGSH SH2D5 SH3BP2 SLC16A6 SLC19A2 SNRPF SNX10 SOD1 ST6GALNAC4 STEAP2 STMN1 STMN2 SUMF2 TANK TBC1D32 TCP11L1 TENM2 TIGD1 TLE5 TMEM14C TMTC2 TPM4 TRIM29
TRPM7 TSKU TSLIG1 TSPAN3 TSTD1 TTLL4 UBE2I UNC119 UNC13D WDR90 YAP1 ZBTB45 ZNF160 ZNF274 ZNF354B ZNF414 ZNF428 ZNF445 ZNF91 ZYX
